Gene set: LJP006 HME1 24H-gefitinib-0.12
Species: Homo sapiens
Database: Enrichr library LINCS L1000 Chem Pert
Set type: genes differentially expressed after treatment with a drug or compound
Resource: https://clue.io/

Up-regulated or higher (58):
ABCG2, ABHD4, ABLIM1, ACKR3, ALDH3A2, ALDH5A1, APLP2, APPBP2, BST2, C1QB, CALD1, CAVIN2, CD24, CLU, COL1A1, CREG1, DDX17, DLK1, E2F2, EFEMP1, ERAP2, FABP7, FHL1, FZD7, GATA6,
GCLC, GIMAP6, GPX3, GRN, HLA-B, HLA-C, HLA-F, HSPB7, HSPB8, IFI27, INSM1, ITGAV, LAPTM4B, LGALS3BP, LGR5, MARCHF6, MATN2, MCAM, MGP, NSG1, PDCD4, PLAGL1, RBPMS, RGS5, RNF128,
SCG2, TAGLN, TMEM255A, TMOD1, TNS1, TPM1, TSPYL1, UBA7

Down-regulated or lower (43):
ANXA3, CEP15, CLEC11A, CRABP2, CXCL1, CXCL8, DUSP4, DUSP6, EGR1, EGR2, EMP3, ENC1, FGG, FLRT3, GPRC5A, GULP1, LAMP5, LMO2, LMO4, LPXN, LTF, MAP4K4, MLPH, MMP1, MMP7,
MMP9, MUC5B, PDE4B, PON2, POSTN, RNF24, S100P, SLC2A3, SOX9, SPP1, SPRY4, SRGN, STC1, STEAP1, STX1A, TFPI2, TNFAIP6, VCAN
